A549 DECITABINE 1ΜM 24H
Homo sapiens, Enrichr library Sciplex Drug Perturbation Signatures 2025

Set type: genes differentially expressed after treatment with a drug or compound
Resource: https://jaspar.elixir.no/

Up-regulated or higher (500):
ABCF2, ABHD12, ABTB3, ACACA, ACTG1, ACTN4, ADAR, ADD3, ADGRG6, ADI1, AGR2, AHCY, AKR1B10, AKR1C1, AKR1C3, ALDH3A1, ALKBH5, AMBRA1, ANKFY1, ANO6, ANXA4, AP2S1, APTX, ARB2A, ARHGAP1,
ARHGAP11B, ARPC3, ARRB2, ASCC2, ASPM, ATAD1, ATG9A, ATP2A2, AXL, BASP1, BCAP29, BCAP31, BCL11B, BICRAL, BMPR2, BRCA1, BRCA2, BSG, BTRC, BUB1, CALM1, CALM2, CALR, CALU, CAMK2G,
CAMKMT, CANX, CAPNS1, CAVIN1, CBX5, CCDC150, CCND1, CCND3, CCNJL, CCSER2, CCT3, CCT5, CCT7, CD151, CD81, CDC27, CDK5RAP2, CEACAM6, CEBPZ, CENPF, CENPP, CEP55, CERS6, CHAF1A, CHUK,
CKAP4, CKAP5, CLSPN, CLTC, CLYBL, CMIP, CMSS1, CNDP2, CNNM4, COPA, COX5B, COX8A, COXFA4, CPNE8, CSGALNACT1, CST1, CST3, CUEDC1, CUL4B, CXXC5, CYB561, CYP2S1, DAG1, DDB2, DDHD1,
DDOST, DDX56, DEGS1, DEK, DENND5B, DHCR7, DMXL2, DNA2, DNAJB6, DNAJC5, DPY19L1, DRC4, ECT2, EDF1, EEF1B2, EEF1D, EIF1, EIF2B3, EIF3H, EIF4B, EIF4G3, EIF5B, ENO1, EPB41L3, EPRS1,
ETFA, EXOC5, EZH2, FADS2, FAF2, FANCA, FANCI, FASTKD1, FAT1, FERRY3, FGFR1, FLNA, FLNB, FLOT1, FNDC3B, FOXK1, FTH1, FTL, GALK1, GALNT1, GAPDH, GGT1, GLIS3, GNPDA1, GOLIM4,
GPX2, GRK5, GSK3B, GSTCD, GSTP1, GTF2IRD1, GTF3C2, HACD3, HACL2, HADHA, HADHB, HDAC3, HDAC8, HDLBP, HMGA1, HMGCS1, HNRNPA2B1, HNRNPUL2, HSP90AA1, HSP90AB1, HUWE1, IFT81, IGF1R, IGF2R, IGFBP4,
IL6ST, INO80, IP6K1, IPO7, IQGAP1, ISG20L2, ITGA6, ITGAV, KAT6A, KATNBL1, KDELR1, KIF11, KIF18B, KIF21A, KIF4A, KIFC3, KLHL36, KMT2A, KPNA1, KPNA2, KPNA6, KPNB1, KRCC1, KRT18, KRT8,
KSR1, KTN1, LAMC1, LARGE1, LARP1, LDHA, LETMD1, LGALS3BP, LGR4, LMNA, LOC112694756, LPCAT1, LRIF1, LRP10, LRPAP1, LSM12, LSM3, LYPLA1, MAPK1, MARCHF7, MARK2, MBOAT7, MBTPS1, MCM7, MED13,
MELK, MGST1, MIS18BP1, MISP, MKI67, MLEC, MLLT3, MLLT6, MLXIPL, MPHOSPH9, MPRIP, MRPL24, MRPS21, MRPS34, MRRF, MSI2, MSN, MTDH, MTG2, MTRF1, MUSK, MYL6, MYO1E, MYO5A, NAA38,
NAT8, NBAS, NCAPD2, NCAPG2, NCOR2, NEBL, NEK9, NFIB, NFX1, NHP2, NIPSNAP2, NKTR, NOP56, NPEPPS, NR2F2, NRP1, NSD2, NT5C3A, NTMT1, NTS, NUCKS1, NUDT19, NUFIP2, NUP62, NUP98,
NXN, OPA3, ORC4, ORMDL2, P4HA1, P4HB, PABPC1, PACSIN2, PANK2, PAWR, PBK, PCM1, PCNA, PCYOX1, PDLIM5, PFKP, PFN1, PHB1, PHGDH, PIAS1, PIAS2, PICALM, PIGU, PIK3CB, PIK3R4,
PITRM1, PKM, PKN2, PLEKHA6, PLXNB2, POLK, POLR2A, POLR2L, PPA1, PPARG, PPHLN1, PPIA, PPIB, PPP1CA, PPP1R15B, PPP2R5C, PPP3CA, PPP4C, PPP6C, PPP6R3, PRAME, PRCC, PRKCSH, PRKX, PROC,
PRPF40A, PRRC2C, PSMB5, PSMD11, PSMD2, PSMD5, PSMF1, PTBP1, PTGES2, PTK2, PTPN11, QKI, QSER1, R3HDM2, RAB18, RAB2A, RABGAP1, RAD21, RAP1GDS1, RBBP5, RBM33, RBMX, RDX, REEP3, RFWD3,
RFX7, RNF130, RNF168, RNF24, RNGTT, ROCK2, RPL10A, RPL12, RPL15, RPL23A, RPL28, RPL29, RPL3, RPL31, RPL37A, RPL38, RPL7A, RPLP0, RPLP1, RPS10, RPS11, RPS19, RPS24, RPS3, RPS5,
RPS6KA3, RPS9, RPTOR, RRM2, RRP1B, RSL1D1, RSL24D1, RSPO3, RTN3, RTN4, RTN4RL2, RYBP, S100A6, SCAF8, SEC16A, SEL1L, SEMA3C, SEMA4G, SET, SETX, SFTPA2, SGCB, SH2D4A, SH3BP4, SHCBP1,
SHTN1, SIK2, SIPA1L3, SIRT2, SKA2, SKIC3, SLC25A5, SLC29A4, SLC30A5, SLC31A1, SLC7A5, SMAD3, SMC3, SMC4, SMC6, SMYD3, SNF8, SOD1, SPAST, SPINDOC, SPPL3, SPTAN1, SRSF4, SSR4, ST7L,
STIL, STIP1, STK24, SUCO, SWAP70, SYNE2, TAF10, TAF3, TAGLN2, TBC1D14, TCF12, TCTN3, TESC, TFDP2, THUMPD2, TIAL1, TIMELESS, TK1, TKT, TMBIM6, TMEM245, TMEM260, TMPO, TMSB10, TMTC3,
TNFRSF10A, TOP2A, TOPBP1, TPI1, TPR, TPX2, TRIM28, TRIOBP, TRIP4, TSPAN14, TTC17, TTC7A, TUBA1B, TUBB, TUBB4B, UBAP2, UBC, UBE2D2, UBE2E2, UBE2R2, UBE2S, UBL4A, UCHL1, UIMC1, UPF2,
UTRN, VCP, VGLL4, VIM, VPS72, WAC, WDHD1, WWC1, WWC3, XPO6, YWHAB, YWHAZ, YY1AP1, ZBTB38, ZC3H14, ZC3H3, ZC3HAV1, ZFAND3, ZMPSTE24, ZMYND8, ZNF106, ZNF586, ZNF592, ZNF638, ZNHIT1

Down-regulated or lower (499):
ABCC2 ABCC3 ABCC4 ABHD2 ACACB ACBD6 ACIN1 ACYP2 ADAM10 ADNP AFF1 AFF4 AGAP1 AGFG1 AHI1 AKAP13 AKR1B1 AKR1C2 ALCAM ALDH1A1 ANK3 ANKH ANKRD11 ANKRD27 ANKRD44
AOPEP AP2B1 APP ARFGEF1 ARFGEF3 ARHGAP12 ARHGAP18 ARHGAP24 ARHGAP26 ARHGAP35 ARHGAP5 ARHGEF28 ARID4A ARL4C ARSL ASAP1 ASH1L ASXL2 ATAD2 ATAD2B ATM ATP2B1 ATP5MC2 ATP9A ATRN
ATXN3 B4GALT1 B4GALT4 BCAS3 BFAR BICDL1 BIRC6 BLTP3B BMPR1B BOD1L1 BRD10 CAAP1 CACNA1D CACNA2D1 CACNG8 CAMK2D CAMK2N1 CAND1 CARMIL1 CD2AP CDC42BPA CDC42SE2 CDHR3 CDK13 CDK17
CDKL5 CHD9 CLASP1 CLIP4 CNKSR2 CNOT7 CNTN1 CNTNAP3B COMMD1 CPEB4 CPNE4 CPT1A CREB1 CRIM1 CRK CRLS1 CSNK2A2 CTSL CUL5 CYB5B CYP24A1 DAPK1 DCBLD1 DCUN1D4 DDX17
DENND1A DENND4A DEPDC5 DHX32 DNAAF9 DNAJC16 DNM1 DOCK1 DST DSTN DUSP16 DYNC1H1 EDN1 EEIG1 EFNA5 EFR3A EGLN1 EGR1 EHBP1 ELF2 ELL2 EML4 ENSA EP400 EPB41L1
EPN2 EPS8 ERGIC1 EVA1C EXOC6B EZR FAF1 FAM107B FAM120A FAM13B FAM168A FBXL20 FCGBP FERMT2 FEZ2 FHIT FN1 FNDC3A FOSL1 FOXP1 FRMD3 FSTL4 FTO FUT8 GABRB3
GALK2 GALM GAREM1 GARRE1 GBE1 GCLM GFPT1 GLG1 GNAQ GNB1 GNPTAB GPAT3 GPCPD1 GPHN GRAMD1B HDAC9 HDGF HEATR5B HGD HGSNAT HIF1A HIP1 HNF1A HSPG2 IARS1
IDE IMMP2L IP6K2 IQCB1 IRS1 ITCH ITGB5 ITSN1 ITSN2 JUP KANSL1 KBTBD2 KCTD20 KDM2B KHDC4 KIAA1328 KIF13B KMT2C KMT5B KYNU LAMA5 LAMB1 LATS2 LEO1 LGALS12
LHFPL2 LIMCH1 LIMS1 LIN52 LONP2 LPGAT1 LPP LRBA LRMDA LRP8 LRRFIP1 LRRFIP2 LTBP1 LURAP1L MAP1B MAP3K13 MAP4K4 MAP4K5 MAVS MBD5 MCM9 MCU MDM2 MEGF9 METTL16
MICU1 MKLN1 MLH1 MORF4L1 MORF4L2 MPP3 MRTFA MTUS1 MUC5AC MUC5B N4BP2L2 NAA35 NAMPT NBEA NBR1 NCEH1 NCOA2 NCOA7 NCOR1 NDRG1 NDUFS8 NF1 NFAT5 NFATC2IP NINL
NKAP NOL11 NOP58 NPM1 NPRL3 NR1D2 NR3C1 NRCAM NRG1 NSRP1 NTN4 NUCB1 NUMB NUP214 NUP88 OPHN1 PACS1 PAFAH1B1 PALLD PAN3 PAPPA PARD3B PARP4 PARVA PCCA
PCDH9 PCDHB16 PCED1B PCNX4 PCSK6 PDCD4 PDE10A PDE3A PDE4B PDE4D PDE7A PDE7B PDS5A PDXDC1 PER2 PGK1 PGM2L1 PHF21A PHLDB2 PIK3C2A PKN1 PLA2G4A PLAA PLCB1 PLCH1
PLD5 PLEKHA5 PLEKHA7 PLEKHG2 PLPP1 PLS3 PLSCR1 PLXNA2 POLG2 PON2 PPARA PPM1H PPP1R9A PPP4R3B PRKAR2A PRNP PROS1 PRPF6 PSEN1 PSMD12 PTBP3 PTGR1 PTGS2 PTPN14 PTPN3
PTPRJ PTPRK PTPRM QRICH1 RAB10 RAB1A RAB31 RAB3GAP2 RABEP1 RABGAP1L RAP1B RAPGEF1 RAPH1 RARB RASAL2 RASSF3 RBFOX3 RBM26 RBM47 RBM6 RCOR3 RERE REV3L RGS17 RHOF
RHPN2 RNF111 RNF145 RNF19A RORA RPH3AL RPL18 RPRD2 RPS16 RPS27A RPS8 RRBP1 RSU1 SBF2 SCAF11 SCAPER SEC11A SEC31A SECISBP2 SEPTIN9 SERINC5 SETBP1 SETD5 SFXN4 SH3RF1
SHANK2 SHLD1 SHMT1 SLC12A2 SLC22A3 SLC23A1 SLC25A2 SLC2A13 SLC33A1 SLC35F3 SLC38A1 SLC38A2 SLC39A11 SLC7A11 SMAD2 SMG6 SMOC1 SMOX SMURF2 SNX1 SNX14 SON SOS1 SPAG9 SPATA6L
SPTBN1 SQLE SREBF2 SSH2 SSR1 ST6GAL2 ST8SIA4 STAT5B STAU1 STRBP STT3B STX1A STXBP5 STYXL1 SVIL SYNCRIP SYNJ2 SYT1 TACC2 TAF1D TBC1D8 TBCE TBL1X TC2N TCP11L1
TFPI THOC2 THSD4 THSD7A TM9SF4 TMC5 TMCC1 TMED10 TMEM117 TMEM120B TMEM156 TNFRSF10B TNFRSF1A TNFSF15 TNRC18 TNRC6A TNRC6B TOGARAM1 TOM1L1 TOP6BL TP53 TP63 TPCN1 TPM4 TRAF5
TRAPPC10 TRAPPC9 TRERF1 TRIM44 TRIO TTC1 TTC28 TTLL10 TUBD1 TXNRD1 UBA2 UBE2K UBTF UNC13A UNC13B UNK USP25 USP5 USP53 USP9X VCAN VMP1 VWA8 WDFY3 WIPI2
WTAP WWOX WWP2 WWTR1 XIAP XPO1 XRCC5 YBX3 YME1L1 ZBTB20 ZBTB4 ZBTB7A ZFP64 ZKSCAN1 ZMAT4 ZNF609 ZNF644 ZNF704 ZNRF1 ZNRF3 ZSWIM5 ZSWIM6 ZSWIM7 ZZZ3
